Organism: Homo sapiens
Source: Enrichr library LINCS L1000 CRISPR KO Consensus Sigs
Set type: genes differentially expressed after knockdown, knockout, mutation or overexpression of the named gene
Resource: https://maayanlab.cloud/sigcom-lincs/#/Download

Up-regulated or higher (250):
ABCA8, ABHD4, ADAMTS1, ADGRG6, ADIRF, ADM, AHNAK, AHNAK2, AKAP12, AKAP9, ALDH3B1, ALDH5A1, AMIGO2, APOL1, AQP3, ARL4C, ASB9, ATF3, ATP9A, AUTS2, AVPI1, BAMBI, BCL3, BHLHE41, BIRC3,
BLNK, BMP2, BPGM, BPHL, BSDC1, C2CD2, CA12, CAMK2N1, CAPN2, CAPN3, CAV1, CCL20, CCL5, CCN2, CCR5, CD3D, CD81, CD8A, CD9, CDH1, CDH17, CDKN1A, CEACAM7, CHEK2, CHMP2A,
CLCN3, COXFA4L2, CRYAB, CRYBG1, CSF2RB, CST7, CTBP2, CTSD, CXCL1, CXCL13, CXCL2, CXCL3, CXCL5, CXCL8, CYB5R1, CYP4B1, DDAH2, DDIT4, DEGS1, DENND1B, DNAJB2, DSP, ECM1, EHF, ELF3,
ELF5, ENAH, FAXDC2, FBP1, FIS1, FSCN1, FXYD3, GALNT1, GATA3, GEM, GPI, GPNMB, GPR137B, GPRC5A, GPX2, GRN, GSDMB, GULP1, GZMA, GZMK, HLA-DRB1, HOXC10, HPGD, HSPA2, HSPB1,
HSPB8, HTRA1, IDS, IFI27, IGFBP2, IGFBP6, IKBKE, IL1B, IL32, IL6R, IL7R, IRF6, ITGA3, JAG1, JAM3, JCHAIN, JUP, KCNJ2, KIAA0930, KLF4, KLK10, KLRK1, KRT14, KRT15, KRT18,
LAMC2, LBH, LEFTY1, LIMCH1, LMNA, LTB, LTBP3, LY75, MAF, MCOLN1, MFAP3L, MIA, MICAL1, MLPH, MME, MMP1, MMP12, MMP7, MMP9, MT1X, MVP, MX1, MYCL, MYH11, MYH9,
MYLK, MYO1E, MYO6, NBR1, NDRG1, NDRG2, NEBL, NEDD9, NFATC3, NKG7, NKX3-1, NME3, NOL3, NOTCH1, NR4A1, NT5E, NVL, OASL, OLFM4, OPTN, P4HA1, PABPC4, PAPSS2, PDZK1IP1, PEBP1,
PHLDA2, PIGR, PLA2G7, PLAAT3, PLAUR, PLXNA1, POLD4, POU2AF1, PPDPF, PPP3CA, PRAME, PRKACA, PSAP, PTGES, PYGB, QPCT, QSOX1, RCN1, RELB, RHBDF1, RHOC, RIPK4, RNASET2, RND3, RNF167,
RPS6KA2, RRAS, S100A10, SCGB2A2, SCPEP1, SDC4, SEMA3C, SERINC5, SFXN3, SGK1, SH3BGRL3, SHB, SIK1, SLC12A2, SLC31A2, SLC6A8, SORBS2, SPATA20, SRC, SRGN, STAP2, TBX2, TBX3, TCF7, TCN1,
TFPI2, THBD, TIAM1, TMEM45A, TOB1, TOX3, TP63, TPP1, TRIM29, TSPAN1, TSPO, TXLNA, VAT1, VDR, VEGFA, VGLL4, VWA5A, WBP2, WDR13, WDTC1, WFDC1, ZMYND8, ZNF264, ZNF580, ZNF91

Down-regulated or lower (246):
UBP1, KIF23, KHDRBS3, FBXO5, PRELID3B, LRIG1, DTL, CP, TIMM9, MATN2, RAB5IF, NUP160, CPE, SCG5, PLPPR1, NAMPT, ASPH, PCP4, MPPED2, PAX6, PCLAF, FGG, PRIM1, WASF1, MRPS30,
SRSF7, BCAP29, NMU, DBI, MRPL13, POSTN, GYG2, GINS2, FBXO11, ALB, HS2ST1, CRYZ, ATAD2, POLE2, KCNK3, PAXIP1, BMP4, CYTH1, SSBP2, SPRY1, PRMT3, SC5D, GTF2A2, CSRP2, CCNB2,
AFP, ABAT, ALDH1A2, DLGAP5, MED28, MAD2L1, FNDC3A, AGPAT5, MSH2, PODXL, CDC7, SPTSSA, ST6GAL1, GAP43, SUB1, TARDBP, FASTKD3, GPC3, GRIA2, CRY1, ANXA3, ACAD8, BEX1, MT3, CTNNA2,
EZH2, CDKN2C, PKIA, PSMA3, RCBTB1, PLAAT1, TF, RELN, SRSF1, NIPSNAP2, RBP1, RCHY1, FGF14, COQ8A, TTK, LOX, ACSL4, SPC25, PLXDC1, DCK, AGT, KLHL23, BMI1, SNAP25, IMPA2,
DLD, LMNB1, KIF14, MELK, C4BPB, CCNA2, CDKN3, TMSB15A, AKR1C3, MYL2, CD302, ASTN1, MRPL22, DPYD, GFAP, TCERG1, ASCL1, SELENOT, HMGCS1, SOCS5, B3GALNT1, CGRRF1, RPRD1A, GPX3, MCM6,
NR3C1, PLAC8, EPCAM, AHSG, PCNX4, DEK, EHBP1, KIF20A, SLBP, REEP1, SUMO3, PPM1B, DSCC1, RRM2, PROM1, GNAS, F3, RPA3, PTP4A3, ZDHHC6, TMEM267, ECHDC1, STMN1, GGH, DDX46,
E2F8, EIF4E, SORL1, ZBED8, TMEM126B, PDZD2, CA3, MECOM, CADPS2, TRAPPC4, RUNX1T1, TTN, SPON1, IDI1, SOX11, CCNE2, SKP2, SPARCL1, MCM2, ELN, CHN1, NR1D2, COMMD10, APOC3, DPT,
OLFM1, NUSAP1, RAD51C, BRIP1, SLC1A3, PEG10, IPO5, SH3GL2, APOB, GSTM3, VCAN, PTN, CDC42, PSIP1, USP1, ZBTB18, MFAP4, SCG2, APOA1, NXN, PSRC1, PNN, CCND2, PDLIM3, SELENOP,
TRMT61B, PITX1, GLUL, AMD1, BCAT1, RAD51AP1, GLCE, PAIP1, DONSON, DBF4, CD99, CDC25B, FHL1, CPVL, SLC2A5, CLGN, PLOD2, CASP2, SCG3, FKBP5, DHRS2, C1D, MTRR, HSF2, CEBPZ,
SELENOF, ATP1A2, NR2F1, FABP7, TMEM38B, CCNC, PTPRG, CSPG5, TXNDC9, STMN2, FANCI, AURKB, APOA2, PGAP1, HHEX, COQ2, IRAK1, OIP5, PCSK1, PBK, HSPA14

Gene set: BRD8
